Organism: Homo sapiens
Source: Enrichr library LINCS L1000 Chem Pert
Set type: genes differentially expressed after treatment with a drug or compound
Resource: https://clue.io/

Up-regulated or higher (173):
OGFOD1, NR1H2, CRYGC, CBX3, GNAT1, ITGA2B, LCN2, UBE2C, PKP3, AP2S1, EI24, OR2B2, ERAP1, H2BC4, CA4, ATP2B1, PAGR1, CREB1, CYP4A11, HNF4G, CD244, ABCA5, BAHCC1, GABRB2, ADAMTS7,
TSKU, BAP1, HDAC6, CCKBR, NRCAM, NOS3, CACNG4, ARHGAP35, ARID5B, EPB41L2, PTPRF, AOX1, GUF1, CALM1, PHKB, GABRB3, ODR4, P4HA2, P4HTM, GGCX, C11orf71, ART1, JPT2, CHD8, PSMD9,
CAMK1G, ATP1A1, C1orf116, ARF3, DNAAF2, NABP1, SMNDC1, GULP1, HNF4A, EMC7, ATPAF2, NFX1, UBQLN2, CCND2, TCERG1, PWP1, CENPF, TRIB3, HKDC1, AURKA, FZD3, KIF18B, HSF1, ATXN10, PAX8,
GPR107, CHORDC1, NFIB, VCAN, PRCP, CCDC177, BEND5, ARHGEF7, NPTN, ABCA6, IFNA2, SZRD1, NPHP4, CDKN1C, CALU, ADCYAP1, GZMA, ATOH1, ADAM11, FZD8, EPHA3, CCDC59, IMPG1, CAPN10, FN1,
ITM2B, DLEC1, SYK, GREM2, FGF6, NUDT7, CD47, ABLIM1, ARHGEF17, RASA1, TAF1A, CYP3A7, CLN8, PLAAT2, SHB, FAM174C, ATF1, RAD50, HFE, CACNG5, FRY, SMYD3, RAP1GAP, HOXD1, APOE,
ATG10, ABCF2, ATP2B3, PNP, NOX4, BRAP, ATP6V0C, DSTN, BAG4, CGGBP1, HOMER2, LDLRAD4, UGCG, GRM5, AGL, DYRK2, ITPR2, KIF5C, RAB3GAP2, GGA2, NPC1, CRYGB, CLDN7, AASS, GCAT,
BNIP3L, PLEKHH3, CARMIL1, IPO9, RNF167, ATP2C1, EIF4E, PGM5, AMDHD2, AGO2, ATXN2L, HNRNPH3, DHRS7, SPAG7, FBXL12, G6PC2, AQP1, CERS4, GARRE1, APOB, ESR1, CASP6, APOOL

Down-regulated or lower (115):
- ACAA1 (acetyl-CoA acyltransferase 1)
- AFF1 (ALF transcription elongation factor 1)
- ALDOA (aldolase, fructose-bisphosphate A)
- AMZ2 (archaelysin family metallopeptidase 2)
- APEX1 (apurinic/apyrimidinic endodeoxyribonuclease 1)
- ARL3 (ARF like GTPase 3)
- ASB8 (ankyrin repeat and SOCS box containing 8)
- ATP11B (ATPase phospholipid transporting 11B (putative))
- ATP5PO (ATP synthase peripheral stalk subunit OSCP)
- BABAM2 (BRISC and BRCA1 A complex member 2)
- BIRC2 (baculoviral IAP repeat containing 2)
- BRD3OS (BRD3 opposite strand)
- C6orf47 (chromosome 6 open reading frame 47)
- CABP5 (calcium binding protein 5)
- CAPN9 (calpain 9)
- CCDC92 (coiled-coil domain containing 92)
- CD163 (CD163 molecule)
- CD55 (CD55 molecule (Cromer blood group))
- CD86 (CD86 molecule)
- CD8A (CD8 subunit alpha)
- CDV3 (CDV3 homolog)
- CENPC (centromere protein C)
- CLEC1B (C-type lectin domain family 1 member B)
- CLTA (clathrin light chain A)
- COL11A2 (collagen type XI alpha 2 chain)
- COL18A1 (collagen type XVIII alpha 1 chain)
- COX7C (cytochrome c oxidase subunit 7C)
- CPA2 (carboxypeptidase A2)
- CR2 (complement C3d receptor 2)
- CSF2RA (colony stimulating factor 2 receptor subunit alpha)
- CTR9 (CTR9 component of Paf1/RNA polymerase II complex)
- CUL3 (cullin 3)
- DAB1 (DAB adaptor protein 1)
- DBR1 (debranching RNA lariats 1)
- DICER1 (dicer 1, ribonuclease III)
- DNAJB1 (DnaJ heat shock protein family (Hsp40) member B1)
- DNAJC7 (DnaJ heat shock protein family (Hsp40) member C7)
- DPP4 (dipeptidyl peptidase 4)
- DSP (desmoplakin)
- DST (dystonin)
- DVL1 (dishevelled segment polarity protein 1)
- EED (embryonic ectoderm development)
- ELK3 (ETS transcription factor ELK3)
- ELP5 (elongator acetyltransferase complex subunit 5)
- EML3 (EMAP like 3)
- EPHB1 (EPH receptor B1)
- EPS15 (epidermal growth factor receptor pathway substrate 15)
- EPS8 (EGFR pathway substrate 8, signaling adaptor)
- EPS8L2 (EPS8 signaling adaptor L2)
- ERAL1 (Era like 12S mitochondrial rRNA chaperone 1)
- ERN1 (endoplasmic reticulum to nucleus signaling 1)
- EVA1B (eva-1 homolog B)
- EZR (ezrin)
- FKBP14 (FKBP prolyl isomerase 14)
- GABRR2 (gamma-aminobutyric acid type A receptor subunit rho2)
- GFRA3 (GDNF family receptor alpha 3)
- GPR161 (G protein-coupled receptor 161)
- GTF2H3 (general transcription factor IIH subunit 3)
- GYG2 (glycogenin 2)
- HBS1L (HBS1 like translational GTPase)
- HCAR3 (hydroxycarboxylic acid receptor 3)
- HEBP1 (heme binding protein 1)
- HEPH (hephaestin)
- HFE (homeostatic iron regulator)
- HLF (HLF transcription factor, PAR bZIP family member)
- HLTF (helicase like transcription factor)
- HSP90B1 (heat shock protein 90 beta family member 1)
- HSPH1 (heat shock protein family H (Hsp110) member 1)
- HUS1 (HUS1 checkpoint clamp component)
- IDUA (alpha-L-iduronidase)
- IFNA14 (interferon alpha 14)
- IGHM (immunoglobulin heavy constant mu)
- INF2 (inverted formin 2)
- ING1 (inhibitor of growth family member 1)
- ITGB3 (integrin subunit beta 3)
- KCND2 (potassium voltage-gated channel subfamily D member 2)
- KRT13 (keratin 13)
- LAMB4 (laminin subunit beta 4)
- LDHC (lactate dehydrogenase C)
- LINC01565 (long independently transcribed non-coding RNA 1565)
- LYRM1 (LYR motif containing 1)
- MBNL1 (muscleblind like splicing regulator 1)
- MELK (maternal embryonic leucine zipper kinase)
- NPBWR2 (neuropeptides B and W receptor 2)
- NR2F6 (nuclear receptor subfamily 2 group F member 6)
- NREP (neuronal regeneration related protein)
- OGT (O-linked N-acetylglucosamine (GlcNAc) transferase)
- OLFML2B (olfactomedin like 2B)
- P2RY2 (purinergic receptor P2Y2)
- PDLIM1 (PDZ and LIM domain 1)
- PMP22 (peripheral myelin protein 22)
- PNLIPRP2 (pancreatic lipase related protein 2 (gene/pseudogene))
- PPP1R14B (protein phosphatase 1 regulatory inhibitor subunit 14B)
- PTPRC (protein tyrosine phosphatase receptor type C)
- PTPRCAP (protein tyrosine phosphatase receptor type C associated protein)
- QTRT2 (queuine tRNA-ribosyltransferase accessory subunit 2)
- RAB21 (RAB21, member RAS oncogene family)
- RBM15B (RNA binding motif protein 15B)
- RETREG2 (reticulophagy regulator family member 2)
- RFX5 (regulatory factor X5)
- RNMT (RNA guanine-7 methyltransferase)
- SINHCAF (SIN3-HDAC complex associated factor)
- SLCO5A1 (solute carrier organic anion transporter family member 5A1)
- ST3GAL6 (ST3 beta-galactoside alpha-2,3-sialyltransferase 6)
- STAT3 (signal transducer and activator of transcription 3)
- STX1A (syntaxin 1A)
- STX4 (syntaxin 4)
- SYT11 (synaptotagmin 11)
- TIPARP (TCDD inducible poly(ADP-ribose) polymerase)
- TNFAIP8 (TNF alpha induced protein 8)
- TP53AIP1 (tumor protein p53 regulated apoptosis inducing protein 1)
- TRIM2 (tripartite motif containing 2)
- VCAN (versican)
- XK (X-linked Kx blood group antigen, Kell and VPS13A binding protein)
- ZNF586 (zinc finger protein 586)

Gene set: CPC004 PC3 6H-emetine-10.0
